# Nisoldipine-1125 mg/kg in Water-Rat-Liver-1d

Organism: Rattus norvegicus
Source: Enrichr library DrugMatrix
Set type: genes differentially expressed in rat or human cells and tissues after a compound
Resource: https://ntp.niehs.nih.gov/drugmatrix/

Up-regulated or higher (300):
Abcb6, Acaa1b, Acaa2, Acox1, Acox2, Acsm2, Adh1c, Adi1, Adora3, Auh, Ahcy, Akap4, Akr1c14, Akr1d1, Akr7a3, Alad, Alas1, Aldh3a2, Aldh6a1, Amacr, Ankrd13c, Aox1, Apcs, Apoa1, Apoa2,
Araf, Arf4, As3mt, Asgr1, Asgr2, Atp5f1c, Atp5mc1, Atp5mf, Atp5pb, Atp6ap2, Atp6v1f, Avpr1a, Bcap31, Bola1, Bzw1, C10h5orf15, C1qbp, C2, C3, C4bpb, Calm2, Calm3, Canx, Ccl6, Cd14,
Cdc50a, Cdh1, Cdo1, Cept1, Ces1c, Cfi, Cfl1, Chpt1, Cib1, Clta, Cltc, Cmbl, Cmpk1, Cnn3, Cnot10, Commd8, Comt, Cpt1a, Cstb, Cul3, Cxxc5, Cyb5a, Cyb5b, Cyp1a1, Cyp1a2,
Cyp2c22, Cyp2c6, Cyp2e1, Cyp3a18, Cyp3a23-3a1, Cyp3a9, Cyp51, Cyp7a1, Ddx42, Decr1, Dennd5a, Depp1, Diaph1, Dnaja2, Dnajc9, Dpyd, Dram2, Dsp, Dusp7, Dynll1, Ebpl, Ece1, Echs1, Ehhadh, Ephx1,
Ephx2, Esd, Fabp7, Fads1, Fam98a, Farsb, Fech, Fetub, Fh, Fmo5, Fndc3a, Fth1, G0s2, Gamt, Gchfr, Gclm, Gdi2, Gk, Glul, Glyatl2, Gnpnat1, Gpha2, Grpel1, Gsta2, Gstm1,
Gstt3, Hdip1, Hif1a, Hmga2, Hmgb1, Hprt1, Hsd17b2, Hsd17b6, Hspb8, Hspe1, Hypk, Icam1, Idi1, Itih3, Itih4, Itpa, Jade1, Jtb, Kank1, Kcna2, Kdelr2, Lamp2, LOC120101643, Lrpprc, Lypla2,
Maob, Marchf6, Mbl1, Mdh2, Mfn2, Mif, Mmp2, Mrpl17, Mrpl18, Mrpl43, Mrps12, Mrps35, Msmo1, Mtch2, Ndfip1, Ndufa5, Ndufb11, Nedd8, Ninj1, Nipsnap3a, Nlrp6, Nme2, Nqo1, Nsdhl, Obp1f,
Pabir1, Pacc1, Pcbp1, Pck1, Pdcd2, Pdlim1, Pecr, Pgam1, Pgcka1, Phb2, Plau, Polr2g, Pop5, Popdc2, Ppa1, Ppcs, Ppif, Prdx1, Psma1, Psma2, Psma4, Psma5, Psma6, Psmb4, Psmc1,
Psmc5, Psmd6, Psme1, Psme2, Pxmp2, Rab5if, Rack1, Rad23b, Rbp1, Rdh16, Reep6, Retsat, RGD1564906, RGD1565157, Rheb, Rnasek, Rnf128, Rpl18, Rpl29, Rpl35a, Rps10, Rps11, Rps17, Rps20, Rps3a,
Rps7-ps20, Rps8, Rpsa, Rrp7a, S100b, Sc5d, Scp2, Sec11a, Selenof, Selenoi, Selenow, Serpina10, Slc22a1, Slc40a1, Smim14, Smpd1, Snrnp25, Snrnp27, Snrpel1, Sod1, Sod2, Son, Sorbs1, Spp2, Stat3,
Stbd1, Stmn1, Stradb, Stt3b, Sub1, Sult1a1, Sult1e1, Sult2a1, Tacr1, Tfrc, Tgoln2, Thada, Timm23, Timm8a1, Tmed7, Tmed9, Tmem14c, Tmem50a, Tmem97, Tmt1a, Tprg1l, Tpsb2, Trappc13, Trpm7, Tspan31,
Tubb4b, Uba2, Ubl3, Ufsp2, Ugdh, UGT1A6, Upb1, Uqcrh, Urah, Urod, Usp14, Usp33, Usp5, Vdac2, Vdac3, Vegfa, Vnn1, Vps26a, Washc3, Wbp2, Xylb, Ybx3, Zc3h15-ps3, Zfand6, Zfp598

Down-regulated or lower (300):
Aadac, Abat, Abca8a, Abcb11, Abcc2, Abcc6, Abhd2, Abhd8, Abi1, Acads, Acadvl, Acat1, Acly, Acp2, Acsl1, Acss2, Acta2, Adtrp, Agpat2, Alb, Amfr, Anapc11, Anapc2, Apoa5, Apoc1,
Apoe, Arhgef19, Asic3, Aspg, Atp5f1a, Atp5f1d, Azgp1, Baat, Babam2, Bsg, C13h1orf115, C18h18orf32, C4bpa, C9, Ca3, Cavin3, Ccdc22, Cd302, Cdv3l1, Cert1, Ces1e, CES5, Cfap20, Churc1, Cideb,
Cisd1, Clpp, Clpx, Copb2, Cope, Cops6, Cops9, Copz1, Cox7b, Cpb2, Cpn1, Creg1, Csrp1, Ctdsp1, Cth, Ctsc, Cyp2a2, Cyp2c11, Cyp2f4, Cyp4f6, Dcxr, Ddc, Desi2, Dhtkd1, Dio1,
Dmgdh, Dnase1l3, Dnpep, Dpys, Dus1l, Echdc2, Eef1b2, Eif3g, Eif5, Emc3, Erlin1, Ethe1, Faap24, Fabp1, Fads2, Fbp1, Fbxo9, Fbxw5, Fcna, Fgb, Fkbp11, Ftcd, Furin, G6pc1, Gadd45gip1,
Gars1, Gbe1, Gc, Gck, Gckr, Gda, Gdf15, Ghdc, Gjb1, Gldc, Glod5, Gls2, Gmppa, Gnb1, Gne, Gnmt, Grhpr, Guk1, Haao, Hacl1, Hadh, Hal, Hao2, Herpud1, Hexa,
Hnrnpm, Hp, Hpn, Hrg, HSD3B, Hsd3b7, Hspa5, Hspa8, Iah1, Ibsp, Ier2, Inhbe, Insig2, Isca2, Ivd, Katnbl1, Khk, Klkb1, Lamtor4, Lcat, Ldha, Ldhal1, Lipc, Lman1, Lrp1,
Ltap1, Macrod1, Map2k5, Masp2, Mat1a, Mcee, Mgat4b, Mgst1, Mrfap1, Mrpl15, Mrpl28, Mrps33, Mrps5, Mrps7, Mst1, Mxd4, Myd88, Naxd, Naxe, Ncln, Ndufb8, Ndufs7, Nfatc4, Nit1, Nit2,
Nlgn2, Nptxr, Nr1h4, Nrep, Nubp1, Orm1, Osgin1, Otc, P4hb, Pah, Park7, Pbld1, Pdia3, Pdia5, Pemt, Pfdn5, Pfkfb1, Pgap6, Phpt1, Pigr, Pitpnb, Pklr, Plg, Plpp3, Pmpca,
Pmvk, Pon1, Ppp1ca, Ppp1r3c, Prdx4, Prelid1, Prodh2, Prph, Psmb10, Psmb3, Psmb7, Puf60, Pyroxd2, Rab17, Rai14, Rarres2, Rbbp7, Rbm8a, Rcl1, Rdh7, RGD1309362, RGD1565889, Rida, Rnase4, Rpl10,
Rpl10a, Rpl23, Rpl32, Rpl39, Rps15, Samm50, Sar1b, Sars1, Sdc2, Sdhb, Selenbp1, Selenop, Sephs2, Serp1, Serpina11, Serpina3c, Serpina3m, Serpind1, Serping1, Serpini2, Shmt2, Sigmar1, Slc10a1, Slc22a18, Slc22a7,
Slc27a2, Slc2a2, Slc37a4, Slc38a4, Slc66a2, Slpi, Snw1, Snx5, Socs2, Sparc, Spcs3, Srd5a1, Srsf5, St3gal6, Stac3, Stap2, Suclg1, SULT1C1, Sumo3, Swi5, Taldo1, Tbca, Timm13, Tln2, Tmbim6,
Tmem176a, Tmem205, Tmem223, Tmem256, Tpt1, Tram1, Trap1, Trnt1, Tsc22d1, Tst, Ttn, Txn1, Txnip, Ugp2, Ugt2b15, Uqcc2, Use1, Vamp4, Vkorc1, Vtn, Wbp1l, Wdr83os, Wfdc2, Zfp36l1, Znrf1
